# AE-11-BF25_0.1uM

Organism: Homo sapiens
Source: Harmonizome dataset NIBR DRUG-seq U2OS MoA Box Gene Expression Profiles
Set type: drug perturbation
Association: gene-drug perturbation associations by differential expression of gene following drug perturbation
Measurement: gene expression by RNA-seq

Dose=0.1uM, Pentamidine (Novartis, 4735)

Increased expression (1):
- ARF1 (ARF GTPase 1)

Link: https://pubchem.ncbi.nlm.nih.gov/compound/4735
